# hypoxia GSE15530 mcf7:322

Organism: Homo sapiens
Source: Enrichr library MCF7 Perturbations from GEO
Set type: genes differentially expressed in MCF7 cells after a perturbation
Resource: http://www.ncbi.nlm.nih.gov/geo/

Up-regulated or higher (347):
ACAD11, ADM, ADORA2B, AFAP1L2, AHNAK, AHSA2P, AK4, ALDOC, ALPL, AMHR2, AMT, ANG, ANGPTL4, ANKRD37, ANO6, ANXA1, ANXA2P1, ARHGEF6, ARK2C, ARLN, ARRDC4, ASNS, ATL1, ATP6V1G2, B3GNT4,
BCKDHA, BCKDK, BHLHE40, BIK, BMP6, BNIP3, BNIP3L, BRSK1, BTG1, C16orf86, C1orf54, C1QL4, C8orf58, CA11, CA4, CA5B, CA9, CALY, CAMKV, CAPN12, CAVIN1, CCDC183, CCL28, CCN5, CCNG2,
CD68, CDKN1B, CFAP300, CIART, CITED2, CKB, CLDND1, CLIP3, CLN5, CNN3, CNOT8, COL13A1, COL7A1, CPT1C, CREBRF, CSRP2, CTSV, CUL4B, CXCR4, DDIT3, DDIT4, DDX41, DHX40, DIPK2A, DNASE1,
DPCD, DPYSL2, DPYSL4, DSP, DTNA, DUSP5, EDN2, EFCAB3, EFEMP2, EFNA1, EGLN1, EGLN3, EGR1, EIF2S2, ELF3, ENO2, ERO1A, ERRFI1, FAM107B, FAM110C, FAM162A, FAM170B, FAM174B, FAM177B, FAM216A,
FAM220A, FGF11, FNDC5, FOS, FOXD1, FRS3, FSCN1, FTH1, FTH1P3, GADD45B, GALNT18, GAPDH, GARIN5A, GATA5, GBE1, GDF15, GFI1, GFPT2, GLRX, GOLGA8A, GPI, GPR137B, GPR146, GPRC5A, GPX8,
GRIN3B, GSDME, GYS1, H4C8, HACL2, HAGH, HBP1, HILPDA, HK2, HLA-A, HLA-B, HLA-DMB, HLA-G, HLA-H, HMGCL, HOXA13, HPCAL4, IGFBP3, IGFBP5, IGFBP6, IL17C, INHA, INHBE, INSIG2, IRF2BP2,
ITGA5, ITM2C, JAM2, JUN, KCTD11, KDM3A, KDM5B, KHDC4, KIF5C, KIFC2, KISS1R, KLF2, KLHL24, KRT80, LDHA, LGALS1, LINC01132, LOC100240735, LOC100505715, LOC157860, LOC284023, LOC286254, LOC93622, LOX, LOXL4,
LRP4, LRRC15, LUC7L3, MAMDC4, MANBA, MAP7D2, METTL27, MFGE8, MIR503HG, MKNK2, MLLT11, MMEL1, MMP11, MPZL2, MRAP2, MSANTD3, MST1, MT1X, MTMR11, MXD1, NAMPT, NDRG1, NFIL3, NGEF, NIM1K,
NOL3, NPAS1, NPPB, NRBP2, NREP, NRN1, ODAD3, OGDHL, OGFRL1, OLFML2A, P4HA1, P4HA2, PAM, PAQR8, PCED1B, PCOLCE, PCOLCE2, PFKFB3, PFKFB4, PFKL, PGAM1, PGAM4, PGGHG, PGK1, PGM1,
PHF21A, PIK3IP1, PIM1, PLCXD1, PLIN2, PLOD1, PLOD2, PMEL, PNCK, PNMA2, POU4F1, PPFIA4, PPME1, PPP1R3C, PPP2R2A, PPP4R1L, PRKAB2, PRKCQ, PRPH, PRRT2, PRSS53, PRSS8, PTH1R, PTTG1IP, PYGL,
QSOX1, RAB11FIP5, RAB26, RAB6B, RASSF7, RCOR2, RDH5, REEP2, RGS2, RGS22, RIMKLA, RIOK3, RLF, RNASE4, RND3, RNF183, RNF39, ROPN1L, RRAGD, RRAS, S100A4, S100A6, SAT1, SCARB1, SCD,
SCNN1B, SCNN1G, SELENOO, SEPTIN7, SERINC1, SERPINF1, SH3YL1, SLC27A1, SLC29A4, SLC2A1, SLC2A3, SLC45A3, SMYD2, SOX9, SPAG4, SPDYC, SPRY1, SRPX, ST3GAL4, ST8SIA6, STBD1, STC1, STK38L, SYDE1, SYT11,
TCP11L2, TEX19, TGFBI, TH, TIPARP, TLE6, TMEFF2, TMEM123, TMEM144, TMEM145, TMEM255A, TMEM263, TMEM45A, TMEM47, TMEM59L, TMEM74B, TMOD1, TMSB15A, TNIP1, TPI1P2, TSC22D2, TSPAN7, TTC33, TUBA4A, TUBB3,
TXNIP, ULBP1, UPK1A, VEGFA, VKORC1, VPS37D, VTCN1, WDFY1, WDR26, WDR45B, WDR54, WNT3A, WSB1, XIST, YEATS2, YPEL2, ZBTB25, ZMYND8, ZNF185, ZNF204P, ZNF395, ZNF404

Down-regulated or lower (253):
CAMKMT, MX2, S100A9, CIB3, RPPH1, LYPD6B, EEF1AKMT1, PPP1R10, TYW2, NIP7, SLC52A2, ATP6V0A2, RAMP3, ARMC7, RFTN1, DEFB4A, RXYLT1, GALR2, PLA2G10, RPS26, SLC39A8, RRS1, PCP4, MLH1, AP4E1,
JADE2, PRRT3, CCNA1, PHLDA2, ISOC2, TERC, AP4B1, TRAPPC14, WDR46, DNAJC15, S100A16, GTPBP6, POLR2G, SLC15A3, PSMG3, SOX2, POLR3K, CREB3L4, MPHOSPH9, ANKRD39, DENND2D, MYD88, AGR2, MRPL41, PCNX3,
MUCL1, LY6G5C, SAC3D1, CYB561A3, C1orf53, MRTO4, CCDC86, DYNLL2, SOCS1, HSPA5, PA2G4, RIOX1, ZG16B, ESR1, NUDT16L1, MPV17L2, ICAM3, ARPC1B, RPL29, CORO1B, MGMT, MLKL, SLC24A3, PRICKLE4, TLN2,
FBP1, ALG1L1P, CAD, ASCL1, HIF1A, CAPN13, IMP4, ARPC5L, RIGI, ACOT4, PRSS23, XAF1, ATIC, CNDP2, PARP14, SULF2, GPATCH2, TBX2, PPP1R3F, PLBD1, TFPT, LINC01213, TMPRSS2, HSH2D, DNAAF10,
EEF2KMT, TOR3A, AGR3, GRWD1, RAB11FIP3, DNLZ, STARD10, SUSD3, SP100, POP1, PSMB10, NDUFAF6, RSAD2, NDST1, C5, CXCL12, RAMP1, KLHL42, MRPL36, NACC2, CNOT9, NRAD1, SPDEF, NKX3-1, TMEM138,
EPHA1, DOP1B, HENMT1, SLC12A9, LINC01291, C11ORF48, PLAAT4, ANTKMT, SERPINA5, POLR2L, KYNU, SACK1H, HTRA1, ATRIP, MSRA, SLC2A8, MRPL57, SRM, CITED1, DOLK, C6orf52, CORO1A, PARP12, PRICKLE2, HID1,
GPR37, NFKB1, DOCK8, POLE4, IPO4, BRMS1, CXCL10, NMI, MGP, AGMAT, GDPD3, SLC5A6, CITED4, OLFM1, EXOSC4, ZNF593, DOCK8-AS1, TMEM26, AOX1, NQO1, ZFHX3, IRX2, CCT5, S100A8, VGF,
C9orf152, OASL, RHOD, DNAJA4, GSTA1, GPATCH4, EBNA1BP2, GNB1L, PRELID1, KRT81, DCTPP1, IRX4, CDC42EP5, ADCK1, TIMM10, FGD3, DYNLT2B, TRRAP, CAPN9, POLR2J, HPDL, NOP16, GPX2, BATF, CYP4F11,
MSMB, ATF5, ABCC3, RPP40, AVEN, HERC6, WWC3, KLHDC4, ADAT1, HSPA1A, UBD, ELAPOR1, PRODH, GADD45G, SLC19A1, CAMK2N1, OVOL2, SLC9A2, WDR4, GPR68, SLC37A1, ATP5MC1, PDZK1, MRPS12, MRPL58,
HMGB3, SLC35C1, NDUFB1, LCMT2, PLEKHS1, GLDN, LYSMD2, RRP12, CLDN23, LMCD1, COQ2, NHERF1, RET, PLA2G4F, BCAS3, ALDH3A1, ADAMTS19, PCDHB4, DDX39A, SPOUT1, ACOX2, CALML5, LY6E, HSPA8, RBM15B,
RHOBTB3, FDX2, TARP

Study: GSE15530
